Set: Mitochondrion-specific Gene Module M4 From Human Brain PMID20616000
Species: Mus musculus
Database: Enrichr library HDSigDB Mouse 2021
Study: PMID:20616000
Set type: gene signatures collected for Huntington's disease research
Resource: https://www.hdinhd.org/

Genes (64):
- Bag1 (BCL2-associated athanogene 1)
- Bcap31 (B cell receptor associated protein 31)
- Coa3 (cytochrome C oxidase assembly factor 3)
- Cops6 (COP9 signalosome subunit 6)
- Cox17 (cytochrome c oxidase assembly protein 17, copper chaperone)
- Cox5b (cytochrome c oxidase subunit 5B)
- Cox6a1 (cytochrome c oxidase subunit 6A1)
- Cox6b1 (cytochrome c oxidase, subunit 6B1)
- Cox7b (cytochrome c oxidase subunit 7B)
- Cox7c (cytochrome c oxidase subunit 7C)
- Cox8a (cytochrome c oxidase subunit 8A)
- Ddt (D-dopachrome tautomerase)
- Dhps (deoxyhypusine synthase)
- Drap1 (DR1 associated protein 1)
- Elob (elongin B)
- Emc9 (ER membrane protein complex subunit 9)
- Erp29 (endoplasmic reticulum protein 29)
- Exoc3 (exocyst complex component 3)
- Fkbp2 (FK506 binding protein 2)
- Gadd45gip1 (growth arrest and DNA-damage-inducible, gamma interacting protein 1)
- Gps1 (G protein pathway suppressor 1)
- Hagh (hydroxyacyl glutathione hydrolase)
- Hax1 (HCLS1 associated X-1)
- Lamtor2 (late endosomal/lysosomal adaptor, MAPK and MTOR activator 2)
- Lcmt1 (leucine carboxyl methyltransferase 1)
- Lsm7 (LSM7 homolog, U6 small nuclear RNA and mRNA degradation associated)
- Mad1l1 (MAD1 mitotic arrest deficient 1-like 1)
- Mrpl34 (mitochondrial ribosomal protein L34)
- Mrps11 (mitochondrial ribosomal protein S11)
- Mrps12 (mitochondrial ribosomal protein S12)
- Mrps34 (mitochondrial ribosomal protein S34)
- Ndufa1 (NADH:ubiquinone oxidoreductase subunit A1)
- Ndufa13 (NADH:ubiquinone oxidoreductase subunit A13)
- Ndufa2 (NADH:ubiquinone oxidoreductase subunit A2)
- Ndufa7 (NADH:ubiquinone oxidoreductase subunit A7)
- Ndufa8 (NADH:ubiquinone oxidoreductase subunit A8)
- Ndufb1 (NADH:ubiquinone oxidoreductase subunit B1)
- Ndufb2 (NADH:ubiquinone oxidoreductase subunit B2)
- Ndufb3 (NADH:ubiquinone oxidoreductase subunit B3)
- Ndufb7 (NADH:ubiquinone oxidoreductase subunit B7)
- Ndufc1 (NADH:ubiquinone oxidoreductase subunit C1)
- Ndufs6 (NADH:ubiquinone oxidoreductase core subunit S6)
- Nhp2 (NHP2 ribonucleoprotein)
- Pef1 (penta-EF hand domain containing 1)
- Por (cytochrome p450 oxidoreductase)
- Ppp1r7 (protein phosphatase 1, regulatory subunit 7)
- Pqbp1 (polyglutamine binding protein 1)
- Psmb4 (proteasome (prosome, macropain) subunit, beta type 4)
- Psmb7 (proteasome (prosome, macropain) subunit, beta type 7)
- Psmc3 (proteasome (prosome, macropain) 26S subunit, ATPase 3)
- Psmd4 (proteasome (prosome, macropain) 26S subunit, non-ATPase, 4)
- Rabac1 (Rab acceptor 1 (prenylated))
- Rangrf (RAN guanine nucleotide release factor)
- Sf3b5 (splicing factor 3b, subunit 5)
- Slirp (SRA stem-loop interacting RNA binding protein)
- Snrpd2 (small nuclear ribonucleoprotein D2)
- Tfpt (TCF3 (E2A) fusion partner)
- Timm10 (translocase of inner mitochondrial membrane 10)
- Tmem208 (transmembrane protein 208)
- Trpc4ap (transient receptor potential cation channel, subfamily C, member 4 associated protein)
- Txnl4a (thioredoxin-like 4A)
- Ubl5 (ubiquitin-like 5)
- Uqcrq (ubiquinol-cytochrome c reductase, complex III subunit VII)
- Vps28 (vacuolar protein sorting 28)
